Organism: Homo sapiens
Source: Harmonizome dataset Tahoe Therapeutics Tahoe 100M Perturbation Atlas
Set type: drug perturbation
Association: gene-drug perturbation associations by differential expression of gene following drug perturbation
Measurement: gene expression by RNA-seq

Increased expression (100):
ITPR2 NKD1 TNS3 DSPP HNRNPA1 AXIN2 SERINC5 KIZ KRT18 MYH9 CANX LDHA VIM PCDH9 ZBTB20 PTPN14 AHNAK VCL ARID5B HSP90AB1 HS3ST5 SPATA13 HSPA8 SPTAN1 SOX5
SMOC2 BCAS3 ZNRF3 SYK PPP1R15A PABPC1 PERP EPHB2 MBNL2 ARHGAP18 ANXA3 MYCBP2 NCEH1 STK38L WWOX CTNND1 SEMA3A KREMEN1 PPL RPS4X SPTBN1 AOPEP TOX3 CALR BMP5
SEPTIN9 APBB2 CDH13 NFAT5 LMCD1 FLNA RNF213 EIF4B GNB1 CNTNAP2 NOTUM RPL4 RASSF6 HNRNPU ZKSCAN1 EZR MACC1 SNTB1 CHD4 CDK6 SORL1 PATJ KRT19 TNRC6B HSPA5
CEP250 GLI3 CMIP ARIH1 RPL14 BBS9 TBC1D8 NFE2L1 CEP112 PLCB1 ACTN4 LRP6 EPCAM DYNC1H1 GOLGB1 LLGL2 LPP CD9 TNFRSF19 AHNAK2 DDX3X SH3BGRL2 KAT6B SORBS2 UBC

Decreased expression (100):
- NAV2 (neuron navigator 2)
- GAPDH (glyceraldehyde-3-phosphate dehydrogenase)
- RPL35A (ribosomal protein L35a)
- RPS19 (ribosomal protein S19)
- TMSB10 (thymosin beta 10)
- RPL37A (ribosomal protein L37a)
- SDK1 (sidekick cell adhesion molecule 1)
- RPLP2 (ribosomal protein lateral stalk subunit P2)
- EGR1 (early growth response 1)
- MGAT5 (alpha-1,6-mannosylglycoprotein 6-beta-N-acetylglucosaminyltransferase)
- RPLP1 (ribosomal protein lateral stalk subunit P1)
- RPS6 (ribosomal protein S6)
- GBE1 (1,4-alpha-glucan branching enzyme 1)
- DCBLD2 (discoidin, CUB and LCCL domain containing 2)
- PTPRN2 (protein tyrosine phosphatase receptor type N2)
- DIAPH3 (diaphanous related formin 3)
- LUC7L3 (LUC7 like 3 pre-mRNA splicing factor)
- RPS3 (ribosomal protein S3)
- MT2A (metallothionein 2A)
- RPL26 (ribosomal protein L26)
- RPS12 (ribosomal protein S12)
- RPL31 (ribosomal protein L31)
- SERPINE1 (serpin family E member 1)
- HMGA1 (high mobility group AT-hook 1)
- SMC4 (structural maintenance of chromosomes 4)
- ESYT2 (extended synaptotagmin 2)
- ANO1 (anoctamin 1)
- ASPH (aspartate beta-hydroxylase)
- ITGA6 (integrin subunit alpha 6)
- RPL11 (ribosomal protein L11)
- RPL36 (ribosomal protein L36)
- RPL28 (ribosomal protein L28)
- LRCH1 (leucine rich repeats and calponin homology domain containing 1)
- SPRED2 (sprouty related EVH1 domain containing 2)
- VMP1 (vacuole membrane protein 1)
- TNS4 (tensin 4)
- FTL (ferritin light chain)
- RBM25 (RNA binding motif protein 25)
- ANLN (anillin, actin binding protein)
- POLR2A (RNA polymerase II subunit A)
- RPS25 (ribosomal protein S25)
- PHLDA1 (pleckstrin homology like domain family A member 1)
- RBM39 (RNA binding motif protein 39)
- ASAP2 (ArfGAP with SH3 domain, ankyrin repeat and PH domain 2)
- WDFY2 (WD repeat and FYVE domain containing 2)
- POTEF (POTE ankyrin domain family member F)
- ACTG1 (actin gamma 1)
- RPL23 (ribosomal protein L23)
- RPS24 (ribosomal protein S24)
- OSBPL3 (oxysterol binding protein like 3)
- RPL9 (ribosomal protein L9)
- TRA2B (transformer 2 beta homolog)
- RPL5 (ribosomal protein L5)
- GPHN (gephyrin)
- THOC2 (THO complex subunit 2)
- RPL32 (ribosomal protein L32)
- EEPD1 (endonuclease/exonuclease/phosphatase family domain containing 1)
- RPS21 (ribosomal protein S21)
- RPS29 (ribosomal protein S29)
- FRMD5 (FERM domain containing 5)
- PDE4D (phosphodiesterase 4D)
- FLNB (filamin B)
- PIBF1 (progesterone immunomodulatory binding factor 1)
- ARF4 (ARF GTPase 4)
- PFN1 (profilin 1)
- SYT1 (synaptotagmin 1)
- TOP2A (DNA topoisomerase II alpha)
- TNIK (TRAF2 and NCK interacting kinase)
- ZCCHC7 (zinc finger CCHC-type containing 7)
- MORF4L2 (mortality factor 4 like 2)
- NDRG1 (N-myc downstream regulated 1)
- MAML2 (mastermind like transcriptional coactivator 2)
- SKAP1 (src kinase associated phosphoprotein 1)
- RPL36A (ribosomal protein L36a)
- CBFB (core-binding factor subunit beta)
- NKTR (natural killer cell triggering receptor)
- EFNB2 (ephrin B2)
- NTSR1 (neurotensin receptor 1)
- PPFIBP1 (PPFIB scaffold protein 1)
- OGT (O-linked N-acetylglucosamine (GlcNAc) transferase)
- GLS2 (glutaminase 2)
- IARS1 (isoleucyl-tRNA synthetase 1)
- ETV5 (ETS variant transcription factor 5)
- ANKRD10 (ankyrin repeat domain 10)
- SREK1 (splicing regulatory glutamic acid and lysine rich protein 1)
- CCNL1 (cyclin L1)
- RPL37 (ribosomal protein L37)
- RPL35 (ribosomal protein L35)
- BIRC6 (baculoviral IAP repeat containing 6)
- FAF1 (Fas associated factor 1)
- HDAC4 (histone deacetylase 4)
- POLA1 (DNA polymerase alpha 1, catalytic subunit)
- SRSF11 (serine and arginine rich splicing factor 11)
- FBXW7 (F-box and WD repeat domain containing 7)
- CHST11 (carbohydrate sulfotransferase 11)
- UBA6 (ubiquitin like modifier activating enzyme 6)
- COG5 (component of oligomeric golgi complex 5)
- CENPF (centromere protein F)
- ECT2 (epithelial cell transforming 2)
- SLC20A1 (solute carrier family 20 member 1)

Gene list: Elimusertib hydrochloride_SW480
Elimusertib hydrochloride perturbation in SW480 cell line (Tahoe Therapeutics)
